Organism: Homo sapiens
Source: Enrichr library LINCS L1000 Chem Pert
Set type: genes differentially expressed after treatment with a drug or compound
Resource: https://clue.io/

Up-regulated or higher (103):
- ALOX5AP (arachidonate 5-lipoxygenase activating protein)
- PPIA (peptidylprolyl isomerase A)
- BBIP1 (BBSome interacting protein 1)
- BEST2 (bestrophin 2)
- BET1 (Bet1 golgi vesicular membrane trafficking protein)
- ABCF2 (ATP binding cassette subfamily F member 2)
- APBB1 (amyloid beta precursor protein binding family B member 1)
- GRM5 (glutamate metabotropic receptor 5)
- TANC2 (tetratricopeptide repeat, ankyrin repeat and coiled-coil containing 2)
- NOTCH1 (notch receptor 1)
- ALMS1 (ALMS1 centrosome and basal body associated protein)
- TCP10L3 (t-complex 10 like 3 (pseudogene))
- NABP1 (nucleic acid binding protein 1)
- EIF2D (eukaryotic translation initiation factor 2D)
- MTMR7 (myotubularin related protein 7)
- ATG10 (autophagy related 10)
- IL6ST (interleukin 6 cytokine family signal transducer)
- ARHGAP19 (Rho GTPase activating protein 19)
- APLNR (apelin receptor)
- EDEM2 (ER degradation enhancing alpha-mannosidase like protein 2)
- FAM149B1 (family with sequence similarity 149 member B1)
- ARHGAP28 (Rho GTPase activating protein 28)
- EFCAB11 (EF-hand calcium binding domain 11)
- EGFR (epidermal growth factor receptor)
- DNMT3L (DNA methyltransferase 3 like)
- ATP2B1 (ATPase plasma membrane Ca2+ transporting 1)
- ZNF586 (zinc finger protein 586)
- DTNA (dystrobrevin alpha)
- NQO2 (N-ribosyldihydronicotinamide:quinone dehydrogenase 2)
- PCGF2 (polycomb group ring finger 2)
- ARF3 (ARF GTPase 3)
- GOLGA1 (golgin A1)
- PNP (purine nucleoside phosphorylase)
- SKP1 (S-phase kinase associated protein 1)
- SPAG7 (sperm associated antigen 7)
- KDM4A (lysine demethylase 4A)
- ABCA5 (ATP binding cassette subfamily A member 5)
- CDC45 (cell division cycle 45)
- PRKCI (protein kinase C iota)
- PLS1 (plastin 1)
- PTPN21 (protein tyrosine phosphatase non-receptor type 21)
- WASHC3 (WASH complex subunit 3)
- ADCYAP1 (adenylate cyclase activating polypeptide 1)
- TCF20 (transcription factor 20)
- DOCK6 (dedicator of cytokinesis 6)
- NASP (nuclear autoantigenic sperm protein)
- EXOG (exo/endonuclease G)
- OTUB1 (OTU deubiquitinase, ubiquitin aldehyde binding 1)
- GHR (growth hormone receptor)
- TAOK2 (TAO kinase 2)
- WSB1 (WD repeat and SOCS box containing 1)
- TAX1BP1 (Tax1 binding protein 1)
- PLCB3 (phospholipase C beta 3)
- SORBS3 (sorbin and SH3 domain containing 3)
- CCKAR (cholecystokinin A receptor)
- ANKRA2 (ankyrin repeat family A member 2)
- ETV2 (ETS variant transcription factor 2)
- COX7C (cytochrome c oxidase subunit 7C)
- PRKAR1A (protein kinase cAMP-dependent type I regulatory subunit alpha)
- ATP1A1 (ATPase Na+/K+ transporting subunit alpha 1)
- XK (X-linked Kx blood group antigen, Kell and VPS13A binding protein)
- CCDC144A (coiled-coil domain containing 144A)
- ALG13 (ALG13 UDP-N-acetylglucosaminyltransferase subunit)
- HLA-DMA (major histocompatibility complex, class II, DM alpha)
- MT1G (metallothionein 1G)
- PLPBP (pyridoxal phosphate binding protein)
- HAVCR1 (hepatitis A virus cellular receptor 1)
- AHCYL2 (adenosylhomocysteinase like 2)
- GCFC2 (GC-rich sequence DNA-binding factor 2)
- CA12 (carbonic anhydrase 12)
- CHRDL1 (chordin like 1)
- CFH (complement factor H)
- PKP3 (plakophilin 3)
- EIF4G3 (eukaryotic translation initiation factor 4 gamma 3)
- ITGA8 (integrin subunit alpha 8)
- BAX (BCL2 associated X, apoptosis regulator)
- ATXN2L (ataxin 2 like)
- DPM2 (dolichyl-phosphate mannosyltransferase subunit 2, regulatory)
- ALDOB (aldolase, fructose-bisphosphate B)
- IMPG1 (interphotoreceptor matrix proteoglycan 1)
- DDB2 (damage specific DNA binding protein 2)
- DPM3 (dolichyl-phosphate mannosyltransferase subunit 3, regulatory)
- LOX (lysyl oxidase)
- COCH (cochlin)
- GLI2 (GLI family zinc finger 2)
- EPAS1 (endothelial PAS domain protein 1)
- PIGF (phosphatidylinositol glycan anchor biosynthesis class F)
- EI24 (EI24 autophagy associated transmembrane protein)
- PPP1R16B (protein phosphatase 1 regulatory subunit 16B)
- EIF2B3 (eukaryotic translation initiation factor 2B subunit gamma)
- PPIL2 (peptidylprolyl isomerase like 2)
- ARID1A (AT-rich interaction domain 1A)
- PRKCQ (protein kinase C theta)
- TALDO1 (transaldolase 1)
- QKI (QKI, KH domain containing RNA binding)
- ACKR4 (atypical chemokine receptor 4)
- ID4 (inhibitor of DNA binding 4)
- ITPR1 (inositol 1,4,5-trisphosphate receptor type 1)
- HAUS5 (HAUS augmin like complex subunit 5)
- APOE (apolipoprotein E)
- RSU1 (Ras suppressor protein 1)
- RAB3GAP2 (RAB3 GTPase activating non-catalytic protein subunit 2)
- ARHGAP22 (Rho GTPase activating protein 22)

Down-regulated or lower (122):
- ATP7A (ATPase copper transporting alpha)
- EVA1B (eva-1 homolog B)
- FBN2 (fibrillin 2)
- BMAL1 (basic helix-loop-helix ARNT like 1)
- SPTAN1 (spectrin alpha, non-erythrocytic 1)
- CISD1 (CDGSH iron sulfur domain 1)
- ACTR5 (actin related protein 5)
- CABIN1 (calcineurin binding protein 1)
- DGKA (diacylglycerol kinase alpha)
- CETN3 (centrin 3)
- COL8A2 (collagen type VIII alpha 2 chain)
- RACK1 (receptor for activated C kinase 1)
- CRK (CRK proto-oncogene, adaptor protein)
- NR4A2 (nuclear receptor subfamily 4 group A member 2)
- CDS1 (CDP-diacylglycerol synthase 1)
- GLOD4 (glyoxalase domain containing 4)
- FN1 (fibronectin 1)
- ABCC6 (ATP binding cassette subfamily C member 6)
- CRISP3 (cysteine rich secretory protein 3)
- ALDOA (aldolase, fructose-bisphosphate A)
- GUF1 (GTP binding elongation factor GUF1)
- ABHD17A (abhydrolase domain containing 17A, depalmitoylase)
- EED (embryonic ectoderm development)
- MBNL2 (muscleblind like splicing regulator 2)
- CLU (clusterin)
- AMH (anti-Mullerian hormone)
- CD81 (CD81 molecule)
- SHLD2 (shieldin complex subunit 2)
- FXR2 (FMR1 autosomal homolog 2)
- KCND3 (potassium voltage-gated channel subfamily D member 3)
- FGFR2 (fibroblast growth factor receptor 2)
- CCL5 (C-C motif chemokine ligand 5)
- CTTN (cortactin)
- VAT1 (vesicle amine transport 1)
- RRP8 (ribosomal RNA processing 8)
- CYP1A1 (cytochrome P450 family 1 subfamily A member 1)
- ARID5A (AT-rich interaction domain 5A)
- DDX18 (DEAD-box helicase 18)
- SHB (SH2 domain containing adaptor protein B)
- MSH6 (mutS homolog 6)
- CCND3 (cyclin D3)
- PCM1 (pericentriolar material 1)
- MNAT1 (MNAT1 component of CDK activating kinase)
- PSMG1 (proteasome assembly chaperone 1)
- RPL39L (ribosomal protein L39 like)
- FCGR2C (Fc gamma receptor IIc (gene/pseudogene))
- APBA2 (amyloid beta precursor protein binding family A member 2)
- BIN1 (bridging integrator 1)
- ABHD2 (abhydrolase domain containing 2, acylglycerol lipase)
- CNOT4 (CCR4-NOT transcription complex subunit 4)
- UBE3C (ubiquitin protein ligase E3C)
- CR2 (complement C3d receptor 2)
- GNA11 (G protein subunit alpha 11)
- ADRB2 (adrenoceptor beta 2)
- ACSL5 (acyl-CoA synthetase long chain family member 5)
- PAK6 (p21 (RAC1) activated kinase 6)
- MYBL2 (MYB proto-oncogene like 2)
- ZMYM2 (zinc finger MYM-type containing 2)
- CYB561D2 (cytochrome b561 family member D2)
- CALY (calcyon neuron specific vesicular protein)
- NOP14-AS1 (NOP14 antisense RNA 1)
- STK25 (serine/threonine kinase 25)
- ILRUN (inflammation and lipid regulator with UBA-like and NBR1-like domains)
- EPHB3 (EPH receptor B3)
- ARF1 (ARF GTPase 1)
- ALDH3B1 (aldehyde dehydrogenase 3 family member B1)
- EFCAB14 (EF-hand calcium binding domain 14)
- GFER (growth factor, augmenter of liver regeneration)
- CTNND1 (catenin delta 1)
- RIDA (reactive intermediate imine deaminase A)
- BMP1 (bone morphogenetic protein 1)
- GFRA4 (GDNF family receptor alpha 4)
- ATG4B (autophagy related 4B cysteine peptidase)
- RPAP1 (RNA polymerase II associated protein 1)
- BAHD1 (bromo adjacent homology domain containing 1)
- CAPZB (capping actin protein of muscle Z-line subunit beta)
- PRKACA (protein kinase cAMP-activated catalytic subunit alpha)
- EML3 (EMAP like 3)
- PTMA (prothymosin alpha)
- SMNDC1 (survival motor neuron domain containing 1)
- HILPDA (hypoxia inducible lipid droplet associated)
- CROCC (ciliary rootlet coiled-coil, rootletin)
- NNT (nicotinamide nucleotide transhydrogenase)
- CAPN2 (calpain 2)
- MMP1 (matrix metallopeptidase 1)
- AKR1C1 (aldo-keto reductase family 1 member C1)
- ASIC1 (acid sensing ion channel subunit 1)
- DPP6 (dipeptidyl peptidase like 6)
- AKAP9 (A-kinase anchoring protein 9)
- CACFD1 (calcium channel flower domain containing 1)
- TMEM242 (transmembrane protein 242)
- FERMT2 (FERM domain containing kindlin 2)
- MAPKAPK5-AS1 (MAPKAPK5 antisense RNA 1)
- EDA (ectodysplasin A)
- JADE2 (jade family PHD finger 2)
- NR2E3 (nuclear receptor subfamily 2 group E member 3)
- GATA3 (GATA binding protein 3)
- PROS1 (protein S)
- FHL1 (four and a half LIM domains 1)
- ADGRB1 (adhesion G protein-coupled receptor B1)
- ICA1 (islet cell autoantigen 1)
- TUBB6 (tubulin beta 6 class V)
- RFX5 (regulatory factor X5)
- METTL4 (methyltransferase 4, N6-adenosine)
- ATP6V1D (ATPase H+ transporting V1 subunit D)
- BCL2L1 (BCL2 like 1)
- UBE3B (ubiquitin protein ligase E3B)
- TPD52L2 (TPD52 like 2)
- ATOX1 (antioxidant 1 copper chaperone)
- ADGRE3 (adhesion G protein-coupled receptor E3)
- BBS7 (Bardet-Biedl syndrome 7)
- CASP3 (caspase 3)
- FLNB (filamin B)
- EPS8L2 (EPS8 signaling adaptor L2)
- EPRS1 (glutamyl-prolyl-tRNA synthetase 1)
- HNRNPH3 (heterogeneous nuclear ribonucleoprotein H3)
- DST (dystonin)
- ARPC5 (actin related protein 2/3 complex subunit 5)
- FCMR (Fc mu receptor)
- ASIC3 (acid sensing ion channel subunit 3)
- C19orf53 (chromosome 19 open reading frame 53)
- EIF1 (eukaryotic translation initiation factor 1)

Set: CPC014 VCAP 24H-BRD-K83972459-10.0
